Organism: Homo sapiens
Source: Enrichr library LINCS L1000 Chem Pert
Set type: genes differentially expressed after treatment with a drug or compound
Resource: https://clue.io/

Up-regulated or higher (24):
ABHD5, AOAH, ARHGAP25, ARHGAP35, ATP2B1, BABAM2, C11orf71, CA4, CCDC59, CPN2, DEFB1, DPM2, EIF4E, FOSL1, GAP43, GREM2, HDAC6, ITIH3, ITPR1, KRT31, MMP2, PRKAG2, SGF29, ZNF821

Down-regulated or lower (22):
CAPG, ALDH9A1, LHX1, GALR1, KAZN, CCND3, TAPBPL, HAVCR1, JUN, PUF60, COL10A1, SEC23A, ENDOU, CDH3, ELOVL6, TJAP1, ALDOA, CLEC1B, DTNA, NFKBIE, ECPAS, CDC14B

Gene list: CPC004 MCF7 6H-diclofenac sodium-10.0
